Organism: Homo sapiens
Source: Enrichr library LINCS L1000 Chem Pert
Set type: genes differentially expressed after treatment with a drug or compound
Resource: https://clue.io/

Up-regulated or higher (62):
AMDHD2, UNC93B1, CCDC30, LAP3, ATP2B1, MAIP1, MVB12B, FBXL12, ITPR2, PTK2B, CCDC86, TRIM13, CROCC, ZNF329, ACTG1, JUN, RNF167, TAX1BP1, KCNMA1, VWA7, CDHR1, FAM234B, DDIT4, MPC2, CRBN,
ASRGL1, ZNF287, EDEM3, CFH, ERLIN1, EEF1D, HOMER2, RHO, BNIP3L, AP2S1, ITGA10, PHKB, C2CD5, SHB, PKP3, ANP32A, PAX8, DCAF10, SYK, EZH1, NOSIP, SKP1, PWP1, FUT1, CAT,
CAPZA2, PDIA3, CCR9, RAB11B, XPNPEP2, DPM3, DDX31, DPM2, MNAT1, ADCY2, HS2ST1, COL8A2

Down-regulated or lower (94):
ABCC8 ABCF2 ABHD5 ACTB ADAR ADCK2 ADCY2 ADCY9 ADGRA2 AHCYL2 AKT1 AKTIP AMOT ANKRD2 API5 APPBP2 ATG4B ATP2C1 ATP5MJ AURKA BMAL1 BTF3 CACNA1I CALR CD164
CD36 CDC16 CDKN2D CENPC CHN1 CIZ1 CLEC5A CNIH1 CNOT4 COCH COL10A1 COL4A6 COL5A1 CPNE6 CR2 CRB1 CREBBP CRISP3 CRK CRYBB1 CSGALNACT2 DAXX DBR1 DCAF11 DEGS1
DSP ELK4 EML3 EPS8L2 ETF1 GABRR2 GFPT1 GLRX GM2A GPR161 GPRASP3 GRK3 HPGDS IKBKE IMPG1 KRT8P12 LRRC41 NRIP3 OXCT1 POP4 PPWD1 PRKACA PXN RETREG2 RPL39L
SERPINB13 SHC1 SMYD3 STAT5B TRAPPC6A XBP1 ZC2HC1C ZNF783 ZNF787 ZNF79 ZNHIT2 ZNHIT3 ZNHIT6 ZSCAN12 ZSCAN16 ZSCAN18 ZSCAN2 ZYX ZZEF1

Gene set: CPC006 HCC515 24H-bjm-ctd2-9-10.0
